Organism: Homo sapiens
Source: Harmonizome dataset Tahoe Therapeutics Tahoe 100M Perturbation Atlas
Set type: drug perturbation
Association: gene-drug perturbation associations by differential expression of gene following drug perturbation
Measurement: gene expression by RNA-seq

Increased expression (100):
AKAP12, TRIO, TXNRD1, KPNA4, HERC4, HIVEP2, EEF2, NFAT5, GRAMD1B, POLR2A, KTN1, ZFAND3, JMJD1C, TPM3, ZCCHC7, RTN4, SCD, HSP90AB1, COPA, MARCHF4, PABPC1, SFPQ, EEF1A1, PRRC2A, EXT1,
CSDE1, BRD2, SPRED2, SEMA3C, RUSC2, SLC38A2, PHLDA1, ZSWIM6, ARID1A, DOCK5, RUNX1, GPHN, ERBIN, UAP1, KLF7, TLN1, UBR4, GNB1, HSP90AA1, TEAD1, NUFIP2, SMAD3, DNAJC5, EIF4B, SRGAP1,
VMP1, DST, CTTNBP2NL, GOLGB1, KDM2A, ELL2, PRKDC, POTEF, SPIRE1, NOTCH2, ANO6, TMEM41B, SIPA1L1, TIPARP, RAB7A, SPAG9, ANKRD17, MSN, CSNK1A1, WDR43, IPO7, CDYL, KCMF1, ZFC3H1, DYNC1H1,
NR4A3, HSPA8, PSME4, DHX15, CLIP1, PUM1, ANXA5, ABL2, ADIPOR2, BRAF, RPL3, SEC31A, PTEN, COG5, BRD4, WNK1, ARHGEF11, INTS1, TASOR2, REL, TSC22D2, NFKBIA, SRP54, SMURF2, DGKD

Decreased expression (100):
- ITPR2 (inositol 1,4,5-trisphosphate receptor type 2)
- TMSB10 (thymosin beta 10)
- IMMP2L (inner mitochondrial membrane peptidase subunit 2)
- PTMA (prothymosin alpha)
- RAD51B (RAD51 paralog B)
- RIMS2 (regulating synaptic membrane exocytosis 2)
- RYR3 (ryanodine receptor 3)
- HSPA5 (heat shock protein family A (Hsp70) member 5)
- PDE10A (phosphodiesterase 10A)
- YBX3 (Y-box binding protein 3)
- TPI1 (triosephosphate isomerase 1)
- RPS21 (ribosomal protein S21)
- PRELID2 (PRELI domain containing 2)
- MT2A (metallothionein 2A)
- ASAP1 (ArfGAP with SH3 domain, ankyrin repeat and PH domain 1)
- HMGA2 (high mobility group AT-hook 2)
- EXOC4 (exocyst complex component 4)
- NCOA7 (nuclear receptor coactivator 7)
- HNRNPA2B1 (heterogeneous nuclear ribonucleoprotein A2/B1)
- RPS29 (ribosomal protein S29)
- HSP90B1 (heat shock protein 90 beta family member 1)
- YWHAB (tyrosine 3-monooxygenase/tryptophan 5-monooxygenase activation protein beta)
- RPLP1 (ribosomal protein lateral stalk subunit P1)
- EML4 (EMAP like 4)
- HNRNPU (heterogeneous nuclear ribonucleoprotein U)
- PARP14 (poly(ADP-ribose) polymerase family member 14)
- PHLDB2 (pleckstrin homology like domain family B member 2)
- RPL26 (ribosomal protein L26)
- ERO1A (endoplasmic reticulum oxidoreductase 1 alpha)
- RPL35A (ribosomal protein L35a)
- PRH1 (proline rich protein HaeIII subfamily 1)
- TANC2 (tetratricopeptide repeat, ankyrin repeat and coiled-coil containing 2)
- SMYD3 (SET and MYND domain containing 3)
- RPS24 (ribosomal protein S24)
- FMN1 (formin 1)
- RPLP2 (ribosomal protein lateral stalk subunit P2)
- ZBTB20 (zinc finger and BTB domain containing 20)
- RBM39 (RNA binding motif protein 39)
- RNF213 (ring finger protein 213)
- WWOX (WW domain containing oxidoreductase)
- TFPI2 (tissue factor pathway inhibitor 2)
- RPS3 (ribosomal protein S3)
- PHF21A (PHD finger protein 21A)
- ZMYND8 (zinc finger MYND-type containing 8)
- TAS2R14 (taste 2 receptor member 14)
- ATRX (ATRX chromatin remodeler)
- STYK1 (STY kinase 1)
- RPL36 (ribosomal protein L36)
- OSMR (oncostatin M receptor)
- MYL12A (myosin light chain 12A)
- CCDC91 (coiled-coil domain containing 91)
- RPS27A (ribosomal protein S27a)
- HNRNPH1 (heterogeneous nuclear ribonucleoprotein H1)
- ATXN1 (ataxin 1)
- DDX17 (DEAD-box helicase 17)
- WWTR1 (WW domain containing transcription regulator 1)
- TPT1 (tumor protein, translationally-controlled 1)
- RPL23 (ribosomal protein L23)
- EIF4A1 (eukaryotic translation initiation factor 4A1)
- DENND5B (DENN domain containing 5B)
- RPS19 (ribosomal protein S19)
- NUCKS1 (nuclear casein kinase and cyclin dependent kinase substrate 1)
- CACNA2D1 (calcium voltage-gated channel auxiliary subunit alpha2delta 1)
- RPS15 (ribosomal protein S15)
- GSTP1 (glutathione S-transferase pi 1)
- RPL38 (ribosomal protein L38)
- ENOSF1 (enolase superfamily member 1)
- EHBP1 (EH domain binding protein 1)
- AFF3 (ALF transcription elongation factor 3)
- CALM2 (calmodulin 2)
- MYL12B (myosin light chain 12B)
- RPL12 (ribosomal protein L12)
- RPL19 (ribosomal protein L19)
- TBC1D22A (TBC1 domain family member 22A)
- SLC8A1 (solute carrier family 8 member A1)
- CTNNA3 (catenin alpha 3)
- HLA-C (major histocompatibility complex, class I, C)
- RPS27 (ribosomal protein S27)
- TM4SF1 (transmembrane 4 L six family member 1)
- RPL31 (ribosomal protein L31)
- ITSN1 (intersectin 1)
- AHNAK (AHNAK nucleoprotein)
- NLGN1 (neuroligin 1)
- AEBP2 (AE binding protein 2)
- HNRNPK (heterogeneous nuclear ribonucleoprotein K)
- CAVIN1 (caveolae associated protein 1)
- IGF2 (insulin like growth factor 2)
- ITGB1 (integrin subunit beta 1)
- SLC25A37 (solute carrier family 25 member 37)
- RPL5 (ribosomal protein L5)
- CALR (calreticulin)
- TMTC2 (transmembrane O-mannosyltransferase targeting cadherins 2)
- MTHFD1L (methylenetetrahydrofolate dehydrogenase (NADP+ dependent) 1 like)
- NTSR1 (neurotensin receptor 1)
- WDPCP (WD repeat containing planar cell polarity effector)
- GNAS (GNAS complex locus)
- PDE4D (phosphodiesterase 4D)
- TRMT11 (tRNA methyltransferase 11)
- MARCKS (myristoylated alanine rich protein kinase C substrate)
- UBR5 (ubiquitin protein ligase E3 component n-recognin 5)

Gene set: Cysteamine (hydrochloride)_NCI-H23
Cysteamine (hydrochloride) perturbation in NCI-H23 cell line (Tahoe Therapeutics)
